Organism: Homo sapiens
Source: Harmonizome dataset Tahoe Therapeutics Tahoe 100M Perturbation Atlas
Set type: drug perturbation
Association: gene-drug perturbation associations by differential expression of gene following drug perturbation
Measurement: gene expression by RNA-seq

Increased expression (34):
HSPA5, HSP90B1, FN1, PDIA3, PABPC1, TPT1, RPS8, ERO1A, GPC6, GOLGA4, MYO1E, LDHA, ENO1, ASPH, SLC2A3, PGK1, ANXA2, IMMP2L, IGFBP5, NDRG1, TRIO, DST, MKLN1, EFNA5, AGAP1,
PDE10A, HMGA2, ITGB1, NPAS2, FNDC3B, PALM2AKAP2, EXT1, CD55, TAX1BP1

Decreased expression (35):
- PDE4D (phosphodiesterase 4D)
- PDE3A (phosphodiesterase 3A)
- EGFR (epidermal growth factor receptor)
- HSP90AA1 (heat shock protein 90 alpha family class A member 1)
- PRRC2C (proline rich coiled-coil 2C)
- CDH13 (cadherin 13)
- ZC3HAV1 (zinc finger CCCH-type containing, antiviral 1)
- GAPDH (glyceraldehyde-3-phosphate dehydrogenase)
- AOPEP (aminopeptidase O (putative))
- PARD3 (par-3 family cell polarity regulator)
- KMT2C (lysine methyltransferase 2C)
- DCBLD2 (discoidin, CUB and LCCL domain containing 2)
- PLCB1 (phospholipase C beta 1)
- SAMD4A (sterile alpha motif domain containing 4A)
- PTMA (prothymosin alpha)
- HNRNPU (heterogeneous nuclear ribonucleoprotein U)
- MT2A (metallothionein 2A)
- THSD4 (thrombospondin type 1 domain containing 4)
- BBX (BBX high mobility group box domain containing)
- SLC2A13 (solute carrier family 2 member 13)
- PSD3 (pleckstrin and Sec7 domain containing 3)
- RPS6 (ribosomal protein S6)
- PDLIM5 (PDZ and LIM domain 5)
- AKAP12 (A-kinase anchoring protein 12)
- TCF12 (transcription factor 12)
- APP (amyloid beta precursor protein)
- TMSB10 (thymosin beta 10)
- PCBP2 (poly(rC) binding protein 2)
- VIM (vimentin)
- RPS3 (ribosomal protein S3)
- FNDC3A (fibronectin type III domain containing 3A)
- HSP90AB1 (heat shock protein 90 alpha family class B member 1)
- FTL (ferritin light chain)
- CDH11 (cadherin 11)
- RPS12 (ribosomal protein S12)

Gene list: Ixazomib_NCI-H596
Ixazomib perturbation in NCI-H596 cell line (Tahoe Therapeutics)
